Set: CRCGN014_HEPG2_3H:E06
Species: Homo sapiens
Database: Harmonizome dataset Carcinogenome Chemical Perturbation Carcinogenicity Signatures
Description: dibutyltin diacetate 40.4 um perturbation at 3 h in HEPG2 (Carcinogenome)
Set type: small molecule perturbation
Association: gene-small molecule perturbation associations by differential expression of gene following small molecule perturbation
Measurement: gene expression by L1000 assay

Increased expression (53):
HSPA1A, TIMM22, BAG3, FRS2, HMOX1, CYCS, DNAJB1, HSPA1B, JUN, JMJD6, ABHD4, NOTCH1, CGRRF1, EGR1, PPARG, GPER1, ABCC5, POLE2, CNPY3, MAPK1IP1L, EAPP, GADD45A, MAP7, CREB1, MLLT11,
NPDC1, DNAJB2, INPP1, POLG2, PRKCH, H2BC12, TEX10, RBM15B, BZW2, FZD1, TREM1, ZFP36, TIAM1, UBE2L6, DUSP11, TIPARP, AXIN1, MED17, BIRC2, PAF1, MCOLN1, LRRC59, GATA2, PHKA1, SMG8,
RRS1, ARID4B, NUDT9

Decreased expression (44):
LDHD, PCCB, GNAS, MAPK13, OXA1L, SLC35F2, COG7, TLCD3A, SCAND1, BLCAP, RPIA, PCNA, CD58, ARID5B, IER3, HMG20B, DHRS7, TCEAL4, MTA1, ACAA1, MAT2A, B4GAT1, GALE, TARBP1, ZW10,
TWF2, PSIP1, WDR7, TCTN1, TJP3, DSG2, ACP6, NRIP1, ADRM1, PHKG2, PSME2, TRPC4AP, AZGP1, ICAM3, PYGB, TSEN2, TM9SF2, PCK2, MRPS15
